Gene list: TTC31
Species: Homo sapiens
Database: Harmonizome dataset CM4AI KOLF21J CRISPRi Gene Perturbation Atlas
Description: tetratricopeptide repeat domain 31.  (NCBI Entrez Gene Database, 64427)
Set type: gene perturbation
Association: gene-gene perturbation associations by differential expression of gene A following perturbation of gene B
Measurement: gene expression by RNA-seq

Increased expression (242):
SIX6, CASP4, CLEC19A, PAX3, TBR1, UCN3, ADAD2, TRIM74, NLRP10, MS4A14, GLYAT, ECSCR, CELF6, BLACAT1, FOLR1, PLEKHG7, TRAP1, LRRD1, ZNF492, GPR52, SLC26A4, SERPINA10, LCN12, KCNE1, PRSS21,
SMCO1, SCIN, PSD2, CD226, GPD1, STOML3, ANGPTL3, TGM4, GAD2, FAM181B, CPLX4, CD69, CRH, COPZ2, NPIPA8, MUC22, TMCO5A, B3GNT8, JCHAIN, GALR3, THEM6, CATSPERT, IFIT1B, ASB9, WNT16,
GCSAM, IMPG1, INSIG2, GATA2, SLC22A1, MLANA, TBC1D3L, FOXN4, KRT86, CIROZ, OR56B2, SPMIP8, SMIM31, MEIOSIN, CATSPERZ, CFAP157, LOC112694756, SPI1, UGT2A1, GDF7, TUBA3D, PTPRE, PTPRQ, NKX2-5, CDX2,
ZNF436, CD300LG, TAS2R5, PLVAP, CHRD, IDO2, MSX1, PABPC1L2A, TARM1, OOSP1, C9, SAA4, APOBEC1, MIP, IL5, LRIT3, SRL, LY6G5C, MTFR1, LCNL1, ISL1, TCEA3, TEKT2, ANKS4B, SOWAHA,
KLK11, CATIP, CYP27A1, PRPH, SLC4A1, TG, EPHA3, P2RY13, AGXT2, CDHR5, IL21R, AKNAD1, SPATA4, ITGB6, HUS1B, HHATL, MAB21L3, GABRR2, RSPH10B, C2CD4A, TNR, EHF, LRRC3, WFIKKN2, SMIM22,
TTC22, GOLGA8R, ABCA13, RPL36AL, EIF4E1B, EPX, EPO, DMRTB1, NLRP14, CRTAM, CLRN1, SCN3A, VPS9D1, PPP1R27, TMIGD3, CPZ, PENK, GABRD, PSG8, CSF1R, FCN1, ALDH3A1, GPR50, ESPNL, ARHGAP40,
ALDH3B2, MEPE, IL12A, RTN4RL1, CAMK1G, MSS51, IFFO2, ITGAV, SHISA3, SVOPL, RAPGEF1, HSPA14, SLC35D4, CDYL2, NLGN1, ARL8B, PLEKHG4, DPEP3, DHRS1, NAPG, STC1, LMTK2, CC2D1A, CDC42BPB, SMIM47,
MTF1, ZNF441, MIPEP, GYPC, TMEM221, HPSE2, SLC33A2, TRA2B, CYCS, DPPA2, UBE2L5, CADM2, NAA40, GLIPR1L1, ENOX1, MEF2B, FBXO30, LHFPL6, EIF4E, RAB32, VKORC1L1, FBXL17, HOOK1, AAMDC, MMP19,
HSD17B1, ANKRD63, TSPAN16, ADCY8, PKLR, C5AR1, C1orf87, PABIR2, RAG1, BUD31, SNRPD1, DYNC1H1, C12orf42, NCOA5, DRC8, HTATIP2, LIPT2, HMGA1, DUSP14, DOCK3, BRI3BP, ELK3, CAPN10, ATP5PB, ZNF2,
SACK1F, FBXO16, HLTF, BTBD3, BTG2, BNIP3, MMAA, PPP4R3B, TMEM37, SETD1A, SREBF2, SMAD5, SPINT1, DIP2C, NEFH, PALM, SNX2

Decreased expression (122):
- ACP7 (acid phosphatase 7, tartrate resistant (putative))
- PNCK (pregnancy up-regulated nonubiquitous CaM kinase)
- GPRIN3 (GPRIN family member 3)
- CIMAP1B (ciliary microtubule associated protein 1B)
- ADH4 (alcohol dehydrogenase 4 (class II), pi polypeptide)
- TMC3 (transmembrane channel like 3)
- GYS2 (glycogen synthase 2)
- GRM6 (glutamate metabotropic receptor 6)
- RASGRF1 (Ras protein specific guanine nucleotide releasing factor 1)
- TICAM1 (TIR domain containing adaptor molecule 1)
- SLC7A4 (solute carrier family 7 member 4)
- SHOX (SHOX homeobox)
- MPZL2 (myelin protein zero like 2)
- MFAP4 (microfibril associated protein 4)
- SLC16A6 (solute carrier family 16 member 6)
- TMEM225B (transmembrane protein 225B)
- CFAP119 (cilia and flagella associated protein 119)
- PCDHGA9 (protocadherin gamma subfamily A, 9)
- CYP2C8 (cytochrome P450 family 2 subfamily C member 8)
- NGEF (neuronal guanine nucleotide exchange factor)
- REP15 (RAB15 effector protein)
- C3orf80 (chromosome 3 open reading frame 80)
- CARD14 (caspase recruitment domain family member 14)
- SLC5A2 (solute carrier family 5 member 2)
- BTC (betacellulin)
- PEAR1 (platelet endothelial aggregation receptor 1)
- ADTRP (androgen dependent TFPI regulating protein)
- ALAS2 (5'-aminolevulinate synthase 2)
- OR56A3 (olfactory receptor family 56 subfamily A member 3)
- EXTL1 (exostosin like glycosyltransferase 1)
- PCDHGA2 (protocadherin gamma subfamily A, 2)
- SLA (Src like adaptor)
- ADCY4 (adenylate cyclase 4)
- SAMSN1 (SAM domain, SH3 domain and nuclear localization signals 1)
- SLC6A12 (solute carrier family 6 member 12)
- GFI1B (growth factor independent 1B transcriptional repressor)
- EVPLL (envoplakin like)
- BAIAP3 (BAI1 associated protein 3)
- ZNF703 (zinc finger protein 703)
- C16orf89 (chromosome 16 open reading frame 89)
- CHGB (chromogranin B)
- ZNF443 (zinc finger protein 443)
- PLAA (phospholipase A2 activating protein)
- RHOU (ras homolog family member U)
- PRUNE2 (prune homolog 2 with BCH domain)
- PEX11G (peroxisomal biogenesis factor 11 gamma)
- TEDC1 (tubulin epsilon and delta complex 1)
- GHRL (ghrelin and obestatin prepropeptide)
- NCAPD3 (non-SMC condensin II complex subunit D3)
- TTC39A (tetratricopeptide repeat domain 39A)
- RCC1 (regulator of chromosome condensation 1)
- RCCD1 (RCC1 domain containing 1)
- EEF2K (eukaryotic elongation factor 2 kinase)
- LOXL3 (lysyl oxidase like 3)
- EPHB4 (EPH receptor B4)
- APBB3 (amyloid beta precursor protein binding family B member 3)
- ABHD17C (abhydrolase domain containing 17C, depalmitoylase)
- TSNAXIP1 (translin associated factor X interacting protein 1)
- INHBA (inhibin subunit beta A)
- MST1R (macrophage stimulating 1 receptor)
- ATG9B (autophagy related 9B)
- RGN (regucalcin)
- TYMP (thymidine phosphorylase)
- MMD2 (monocyte to macrophage differentiation associated 2)
- SERINC2 (serine incorporator 2)
- RERE (arginine-glutamic acid dipeptide repeats)
- CNNM3 (cyclin and CBS domain divalent metal cation transport mediator 3)
- BOLA3 (bolA family member 3)
- SUN1 (Sad1 and UNC84 domain containing 1)
- KLC3 (kinesin light chain 3)
- UBA3 (ubiquitin like modifier activating enzyme 3)
- PPM1F (protein phosphatase, Mg2+/Mn2+ dependent 1F)
- THAP11 (THAP domain containing 11)
- RABGGTA (Rab geranylgeranyltransferase subunit alpha)
- FAM110B (family with sequence similarity 110 member B)
- CACNA1A (calcium voltage-gated channel subunit alpha1 A)
- ITGB4 (integrin subunit beta 4)
- ELFN1 (extracellular leucine rich repeat and fibronectin type III domain containing 1)
- FBXO32 (F-box protein 32)
- CYTH2 (cytohesin 2)
- CSE1L (chromosome segregation 1 like)
- PIP4K2C (phosphatidylinositol-5-phosphate 4-kinase type 2 gamma)
- ZNF425 (zinc finger protein 425)
- BCAP31 (B cell receptor associated protein 31)
- FBLN2 (fibulin 2)
- IDH3B (isocitrate dehydrogenase (NAD(+)) 3 non-catalytic subunit beta)
- CLSTN3 (calsyntenin 3)
- FAXC (failed axon connections homolog, metaxin like GST domain containing)
- PCYT1B (phosphate cytidylyltransferase 1B, choline)
- TRIM14 (tripartite motif containing 14)
- CCDC39 (coiled-coil domain 39 molecular ruler complex subunit)
- TCL1A (TCL1 family AKT coactivator A)
- IFI16 (interferon gamma inducible protein 16)
- RCSD1 (RCSD domain containing 1)
- PRX (periaxin)
- ENPP2 (ectonucleotide pyrophosphatase/phosphodiesterase 2)
- MAP3K4 (mitogen-activated protein kinase kinase kinase 4)
- UBE2O (ubiquitin conjugating enzyme E2 O)
- BEST2 (bestrophin 2)
- H2BC21 (H2B clustered histone 21)
- HDAC9 (histone deacetylase 9)
- HLA-DRA (major histocompatibility complex, class II, DR alpha)
- CMYA5 (cardiomyopathy associated 5)
- ZNF124 (zinc finger protein 124)
- MRPS5 (mitochondrial ribosomal protein S5)
- ZNF263 (zinc finger protein 263)
- ARIH1 (ariadne RBR E3 ubiquitin protein ligase 1)
- OSBPL2 (oxysterol binding protein like 2)
- ESYT2 (extended synaptotagmin 2)
- CRYBG3 (crystallin beta-gamma domain containing 3)
- RIT2 (Ras like without CAAX 2)
- PIGW (phosphatidylinositol glycan anchor biosynthesis class W)
- NUP54 (nucleoporin 54)
- FHAD1 (forkhead associated phosphopeptide binding domain 1)
- HMGCR (3-hydroxy-3-methylglutaryl-CoA reductase)
- MNAT1 (MNAT1 component of CDK activating kinase)
- LRIG3 (leucine rich repeats and immunoglobulin like domains 3)
- FREM3 (FRAS1 related extracellular matrix 3)
- HCST (hematopoietic cell signal transducer)
- ERICH5 (glutamate rich 5)
- RBM11 (RNA binding motif protein 11)
- FBXO8 (F-box protein 8)
